Organism: Homo sapiens
Source: Enrichr library LINCS L1000 Chem Pert Consensus Sigs
Set type: genes differentially expressed after treatment with a drug or compound
Resource: https://maayanlab.cloud/sigcom-lincs/#/Download

Up-regulated or higher (247):
ANO1, TMEM165, RRM2, LOXL2, TRIB3, AKR1C1, NANOG, IMPA2, GLTP, HTR3A, IL1R1, SSBP2, ATG3, GCLC, CPT1A, OPN3, PEG3, CSNK2A1, EHBP1, CFH, STX1A, HSD17B4, NQO1, UCK2, PWP1,
VWF, EIF5A, WDR7, ASAP1, TRIM16, ANXA10, HBB, PSCA, VSNL1, ATF6, SRGN, PPP1CA, CRIP2, CLEC7A, POR, PRKCB, REEP5, GPI, DDRGK1, MRPL12, HAUS2, AKR1C2, SLC7A11, NRCAM, NPIPB3,
CEACAM5, HPGD, KRT13, JMJD6, KRT7, HILPDA, RHOB, SPRR1B, DCPH1, SELENOP, TPM4, CXCL2, C5AR1, RGS5, TXNL1, MAPRE1, CSK, NRN1, THBD, CYP26B1, ALCAM, NCOA3, CLIC2, RIOX2, INA,
NR0B1, PIR, ABCG1, LYZ, HSPA1A, ATP8B1, CTSC, KLHL23, ACKR3, EGLN3, ZBTB20, HHEX, FOXF1, MAGEA6, PITX1, MFN1, TXNL4A, FGF13, ABHD18, ZNF652, PNN, CDC25B, NSFL1C, VRK2, TSPAN7,
TCIM, S100A7, ANO10, TMEM70, TIMM17B, ZMIZ1, RAB5IF, SNRPB, KMO, SLC2A1, GCLM, HK2, BLNK, ADM, NBEA, CSRP2, SPRR2B, AKR1C3, ADGRG2, HSPB1, PRAME, CD93, RCOR1, PGAM1, HSPB8,
TSPAN5, FABP5, MAGEA3, BCL3, EIF4G1, LRRC37A3, CEACAM6, ZNF586, TMX4, NCK2, PHLDA1, METRN, PFKFB3, ZNF395, CAV2, UCHL1, RFC5, GINS2, CHST15, S100A9, TXNRD1, DYNLL1, PGK1, CKS2, TRIM36,
DCLK1, LDB2, NXT1, PLAGL1, MBD2, SPRR1A, IGFBP3, WNT5A, ETNK1, CP, HLA-DRA, STC1, POLD4, KRT6A, GPX2, IER3IP1, MNAT1, MELK, FGFBP1, LMO2, MPO, ADA, KYNU, CIAPIN1, GLIPR1,
KCNE4, FBXW12, YAP1, PCLAF, PFKP, AKR1B10, TMPRSS4, ALDH3B2, NOP56, STK32B, IFI16, SCAF11, IL1RN, SPRR3, PCNA, NTS, DMXL2, CCNB1, GUCY1A1, S100P, GINS1, TRH, ADIRF, S100A8, CFI,
MAL, CDS2, HMOX1, PRPF4, PSMF1, S100A12, CYP4B1, CXCL8, COL1A2, RUFY2, SNX5, TFRC, SYT1, CSTA, CRIP1, PGD, KANK2, ALDH3A1, SCGB2A1, HOPX, ZSCAN31, PLBD1, MCM10, MCUR1, PLCB4,
JPT1, TIPARP, EPHX1, JAM3, SERPINB2, PBX1, TSEN2, KRT1, AOPEP, TMEM47, GPNMB, DNTT, STAU2, COXFA4L2, CD69, KLF2, HSPA14, GSR, CA12, STXBP6, ALDH1A1, IDH3B

Down-regulated or lower (245):
ABAT, ACP2, ADH1B, ADIPOQ, AGR2, AGTR1, ALDH6A1, ALOX15B, AMDHD2, ANGPTL2, APOD, APOM, AQP3, ARFGAP3, ARHGAP29, ARMCX1, ASPN, ASS1, AZGP1, BASP1, BCAM, BRINP1, C1RL, C3, CAPN2,
CCL4, CCL5, CCN2, CCNA1, CCNG1, CCR7, CD58, CD59, CD9, CDC42EP3, CDKN2A, CEBPB, CEMIP, CFB, CHAC1, CHI3L1, CILP, CKB, CLEC2D, CLGN, CNN3, COL11A1, COL1A1, COL9A2, COMP,
COPS7A, COQ8A, CRISPLD2, CRYBG1, CSNK2A2, CTH, CUTA, CXADR, CXCL14, CYP51A1, DAB2, DCN, DDAH1, DES, DHCR24, DNAJB2, DNPH1, DRAM1, ECI2, EFNA1, EIF3L, ELOVL5, EPS8L2, ERO1B, F13A1,
FABP1, FABP4, FADS1, FAM117A, FASN, FAXDC2, FBLN1, FKBP11, FMOD, FOXC1, FST, FSTL1, GABRP, GAS1, GAS6, GNA11, GNAS, GNMT, GOLM1, GPC3, GRN, GUSB, HEPH, HMGCS1, HNMT,
HS2ST1, HSPA2, IFI35, IFI6, IFIT1, IFIT2, IFITM1, IFITM2, IFITM3, IKZF1, INHBA, IQCE, IRS2, ITGB4, JOSD1, KCNN2, KDELR3, KLK2, KLK3, KLK5, KRT17, LEPROT, LGALS1, LIPG, LPL,
LRRC15, LRRN3, LUM, LXN, MAMLD1, MAP3K5, MFGE8, MICAL2, MINPP1, MMP1, MMP11, MMP3, MMP7, MPST, MSMO1, MT1M, MVP, MXRA5, MXRA7, MXRA8, MYO6, NBL1, NEDD9, NEU1, NINJ2,
NOTCH1, NPC2, NPY, NUAK1, NUDT9, NVL, NXN, OAT, OSBPL10, PCSK1N, PDCD4, PDLIM4, PENK, PF4, PIEZO1, PIK3C2A, PLA2G2A, PLAAT3, PLAU, PLD3, POLR1D, PPBP, PPIE, PPL, PRKAR2B,
PRR15L, PRSS8, PRUNE2, QPRT, RASGRP3, RBP4, REG1B, RHOBTB3, RNF19B, RPL36, RPS27L, RTN2, S100A10, S100A6, SC5D, SCD, SCN3A, SCUBE2, SERPINA3, SERPINE2, SERPINF1, SFRP4, SFXN3, SIRT3, SKI,
SLAMF7, SLC1A1, SLC39A14, SNX10, SOAT1, SORBS1, SPINK1, SPON2, SPRED2, SREBF2, SRPX, SSR4, STXBP2, SUN1, SVIL, TAGLN, TBC1D16, TCEAL9, TCF7L1, TECR, TGFBR3, TIMM22, TLK2, TM7SF2, TMEM158,
TMPRSS2, TNFAIP6, TNFSF10, TPM1, TPSAB1, TSPAN4, TST, TTC38, TXNIP, UGT2B28, UROD, VWA5A, YBX3, ZBTB16, ZBTB18, ZCCHC24, ZDHHC4, ZFP36L2, ZG16, ZNF580

Gene set: Alrestatin
